# BRD-K27680690

Organism: Homo sapiens
Source: Harmonizome dataset LINCS L1000 CMAP Chemical Perturbation Consensus Signatures
Set type: small molecule perturbation
Association: gene-small molecule associations by differential expression of gene following small molecule perturbation
Measurement: gene expression by L1000 assay

Increased expression (196):
ATP6AP2 TTC23 PRG3 LYVE1 PIK3C2B DLST ITGB5 CSF1R FOXO4 TEX2 HSP90B2P NAP1L1 EFCAB14 GGCT EFNA1 FAM163A F2RL3 TAS2R1 BDH1 WAPL OR2S2 STK25 IL17RA GDPD2 PSMD3
RNF11 FASTKD5 SUMO1 ZDHHC11 EOLA2 ZW10 GLYR1 VPS4B FOXN2 DEPDC1B CPSF6 ANKRD55 LUZP4 PRG2 CLEC2B PNRC1 BRD2 TPP1 ITGA9 CUL3 KIF20A MCUB HJURP FBXO21 ANXA13
SEPTIN2 METTL17 SLC35G2 ZC3H14 SIGLEC1 PPP2R1B ADAMTS12 GPR19 WBP11 SYF2 PLCH1 EMC7 NDUFA1 CDH17 FMR1 ANKHD1 CHAT MED1 TERF2IP TBC1D2B AMMECR1 ZNF263 TMEM59 MARK3 ATP6V1B2
KATNA1 MGST3 SLC18A2 PRDX1 MAX VDAC2 SLCO2B1 GOLGA8H INHBC CNIH4 FAM53C HAND2-AS1 CDC25C RALA USP18 PSMC2 CANT1 USP29 PSG4 SGCG GUSB FLRT1 DDIT3 TEX15 GIGYF2
ZNF862 USP9X IST1 NTSR2 MUC13 CCDC28A RNF122 MYO7A EXOC6B ZNF75D GPBP1L1 FABP2 APOBEC1 PNMA1 R3HCC1L SRSF5 SPSB3 SDHAP1 COX4I1 TOM1L1 AIFM1 RBBP6 ZFAND6 RNF34 PAQR5
PCCB ANKZF1 TRPC6 CTSC BSDC1 SPTLC2 GSDMB DYNC1LI2 ZNF451 ATG4B ASIC2 GDI1 BTN1A1 RIC8B SEMA6D LONP2 F2RL2 USH1C RIMBP2 RNASE3 ALDH9A1 ADAP2 TIAM1 ILKAP AKR1A1
ARHGAP25 IK BRD8 SARAF HNRNPA0 TNXB FLT4 WDR7 CLIC2 CENPE STARD3 CYP19A1 NMNAT2 SYNJ2BP CLEC1B DLK1 CENPF DR1 CBR1 TNFRSF11A PGBD5 ASPM CREG1 ASF1A BCHE
KNTC1 USO1 ETV5 CCDC71 GABARAPL2 VIP ZNF480 ANAPC5 OAZ2 NXF1 STX1A CD6 CEACAM21 RPS6KA2 TM4SF20 IGFBP5 NPPB CHRNA6 RNPS1 CNOT8 MTERF4

Decreased expression (210):
LYPD3, PDS5B, MAL, NKX3-1, TCL1A, PTGES, TACSTD2, S100A2, MSMB, NOTCH3, PTPRU, DUOX1, NXN, CSTA, PRRX2, UPK2, KIF5C, BMPR1B, SIM2, NUAK1, MUC1, GAST, GPX7, HPN, BARX1,
ZNF132, STATH, SLPI, CPLANE1, ABCA11P, FXYD3, FGR, ALPL, RAB25, SMAD7, KRT5, GALE, CCDC92, MB, KRT17, LY6D, KRT19, PPP3CA, KHNYN, ADGRA3, ADAMTS2, CCNE1, HTR5A, WFDC2, FBXO2,
POSTN, SKI, MFAP2, DCLRE1C, LINC00472, APOBEC3A, SFMBT1, KAZALD1, HLA-DRA, TMEM121, PARP3, PDLIM7, TPM4, S100P, RANBP1, STX10, DHPS, SRR, ZNF593, GZMH, PDE1B, EOGT, LCN1, KLF12, KRT6A,
SYTL2, FTCD, DHRS12, SYNDIG1, KRT13, EYA2, TRDMT1, SLC14A1, FAM149A, MAP2K4, HLCS, ASB13, MUC4, FZD1, CRISPLD2, SOX15, PSCA, NCBP3, KRT14, RFX1, FGFR3, PAGE4, BBOF1, ELN, PARN,
TRMT9B, HSPB7, PDLIM1, GADD45A, STK39, MOK, CHRD, CYP2F1, CLCF1, CD244, FABP5, KRT6B, PDE4A, TPM1, EIF4E, HSPB6, ZKSCAN7, JMJD4, TGFBI, B4GALT1, CNN2, ZNF91, NYNRIN, RFPL2, OSBPL10,
C3orf18, CYREN, CUX2, KCND3, KLK2, BSPRY, NEIL1, PAK1IP1, PPP1R13L, CD7, CD48, TSPAN14, NIPSNAP1, HAS2, MYL5, JMJD7, MR1, KPNA3, FOXF2, TRO, HCN2, SIDT1, SCGB1A1, ANXA11, HOXC8,
ZNF415, TRPM2, CAVIN3, UPK1B, PRR4, ZNHIT2, ID1, CHD3, OR2H2, HPS4, WDR43, PSEN2, MAGI2, COL5A1, CD74, FZD7, ALDH1A3, MAGIX, AQP3, PYGO1, FAM86B1, ITGB1, NMT2, CD8A, OPLAH,
CORO2B, ASMTL-AS1, SFXN1, ARHGEF17, SMYD5, KCNA5, PI3, CHMP6, BFSP1, PRDM9, KCNQ4, GALNT14, WFDC1, EML3, ZNF236, NTF3, ATP1A2, YWHAZ, CLIC3, MGAM, FBXO40, ENTPD3, PLA2G5, NFKBIE, PITX1,
SNAI2, CCDC102B, CD19, TPTE, MRAS, PPP1R26, MME, TIMCC, SCRN1, DDX56
